CPC006 LOVO 6H-fluspirilen-4.21
Homo sapiens, Enrichr library LINCS L1000 Chem Pert

Set type: genes differentially expressed after treatment with a drug or compound
Resource: https://clue.io/

Up-regulated or higher (61):
AAK1, AASS, ABCF2, ARL6IP4, ATP6V1D, BATF, BTBD3, CAST, CCDC81, CELF3, CIB2, CTF1, DCAF11, DMAC2, DNTTIP2, DOCK9, DSG2, DTNA, EBNA1BP2, EIF4B, EVI5, FAIM, FAM234B, FMO5, FZD2,
GABBR2, GAS8-AS1, GPATCH1, GRK4, GYPA, HAB1, HAVCR1, HSPA1A, HYAL4, IKBKB, IL1R2, INHBA, IRF5, KCNA3, KRT5, LAGE3, LOX, LSM14A, MARS1, MFNG, MRPS2, NAXD, NMT1, NOTCH1, NRIP3,
NUCB1, OR7C1, PGAM1, RNH1, STX1A, TM4SF1, TM9SF3, TRAPPC3, WNT7A, ZDHHC6, ZWILCH

Down-regulated or lower (67):
- POLG2 (DNA polymerase gamma 2, accessory subunit)
- BBS4 (Bardet-Biedl syndrome 4)
- BNC2 (basonuclin zinc finger protein 2)
- ITGA10 (integrin subunit alpha 10)
- CFAP68 (cilia and flagella associated protein 68)
- ZNF839 (zinc finger protein 839)
- NOP14-AS1 (NOP14 antisense RNA 1)
- RAB11FIP2 (RAB11 family interacting protein 2)
- POLR1HASP (POLR1H antisense, pseudogene)
- ZNF93 (zinc finger protein 93)
- ABLIM1 (actin binding LIM protein 1)
- IMPG1 (interphotoreceptor matrix proteoglycan 1)
- APBA1 (amyloid beta precursor protein binding family A member 1)
- ZSCAN12 (zinc finger and SCAN domain containing 12)
- PWP1 (PWP1 homolog, endonuclein)
- EDNRB (endothelin receptor type B)
- GP2 (glycoprotein 2)
- HPCAL1 (hippocalcin like 1)
- GINS1 (GINS complex subunit 1)
- CUL4B (cullin 4B)
- ZSCAN16 (zinc finger and SCAN domain containing 16)
- ITGA8 (integrin subunit alpha 8)
- AP1M2 (adaptor related protein complex 1 subunit mu 2)
- COLGALT2 (collagen beta(1-O)galactosyltransferase 2)
- HGD (homogentisate 1,2-dioxygenase)
- MISP (mitotic spindle positioning)
- CNNM3 (cyclin and CBS domain divalent metal cation transport mediator 3)
- HNRNPH2 (heterogeneous nuclear ribonucleoprotein H2)
- CNPPD1 (cyclin Pas1/PHO80 domain containing 1)
- ITGA1 (integrin subunit alpha 1)
- CAMK2B (calcium/calmodulin dependent protein kinase II beta)
- ZNF84 (zinc finger protein 84)
- EDA (ectodysplasin A)
- ATP5MJ (ATP synthase membrane subunit j)
- DEXI (Dexi homolog)
- DPM2 (dolichyl-phosphate mannosyltransferase subunit 2, regulatory)
- FSD1 (fibronectin type III and SPRY domain containing 1)
- C1orf35 (chromosome 1 open reading frame 35)
- LDB3 (LIM domain binding 3)
- ZNHIT1 (zinc finger HIT-type containing 1)
- GYG2 (glycogenin 2)
- ZZEF1 (zinc finger ZZ-type and EF-hand domain containing 1)
- KAZN (kazrin, periplakin interacting protein)
- ZP2 (zona pellucida glycoprotein 2)
- GSDME (gasdermin E)
- SNX3 (sorting nexin 3)
- KLK13 (kallikrein related peptidase 13)
- CAB39 (calcium binding protein 39)
- ZPBP (zona pellucida binding protein)
- CYP51A1 (cytochrome P450 family 51 subfamily A member 1)
- BMP7 (bone morphogenetic protein 7)
- HDGFL3 (HDGF like 3)
- FPGS (folylpolyglutamate synthase)
- ZRSR2 (zinc finger CCCH-type, RNA binding motif and serine/arginine rich 2)
- ZYX (zyxin)
- PPP1R12B (protein phosphatase 1 regulatory subunit 12B)
- ZNRF4 (zinc and ring finger 4)
- RASGRF1 (Ras protein specific guanine nucleotide releasing factor 1)
- ALMS1 (ALMS1 centrosome and basal body associated protein)
- ATP2C1 (ATPase secretory pathway Ca2+ transporting 1)
- NIPSNAP1 (nipsnap homolog 1)
- ACTL7A (actin like 7A)
- ILK (integrin linked kinase)
- CSH1 (chorionic somatomammotropin hormone 1)
- CACNA1I (calcium voltage-gated channel subunit alpha1 I)
- LHX1 (LIM homeobox 1)
- ACO2 (aconitase 2)
